Organism: Homo sapiens
Source: Harmonizome dataset Tahoe Therapeutics Tahoe 100M Perturbation Atlas
Set type: drug perturbation
Association: gene-drug perturbation associations by differential expression of gene following drug perturbation
Measurement: gene expression by RNA-seq

Increased expression (100):
- FTL (ferritin light chain)
- SCD (stearoyl-CoA desaturase)
- LMO7 (LIM domain 7)
- FTH1 (ferritin heavy chain 1)
- NTN4 (netrin 4)
- EPS8 (EGFR pathway substrate 8, signaling adaptor)
- ERRFI1 (ERBB receptor feedback inhibitor 1)
- TNFRSF21 (TNF receptor superfamily member 21)
- KLF6 (KLF transcription factor 6)
- NDRG1 (N-myc downstream regulated 1)
- MYO5B (myosin VB)
- TXNRD1 (thioredoxin reductase 1)
- SMAD3 (SMAD family member 3)
- ATXN1 (ataxin 1)
- GCLC (glutamate-cysteine ligase catalytic subunit)
- B4GALT5 (beta-1,4-galactosyltransferase 5)
- BCL2L1 (BCL2 like 1)
- RPL35A (ribosomal protein L35a)
- TNS1 (tensin 1)
- MACC1 (MET transcriptional regulator MACC1)
- DST (dystonin)
- FNDC3B (fibronectin type III domain containing 3B)
- SLC7A1 (solute carrier family 7 member 1)
- TJP1 (tight junction protein 1)
- SMURF1 (SMAD specific E3 ubiquitin protein ligase 1)
- CDC42BPA (CDC42 binding protein kinase alpha)
- ARHGAP42 (Rho GTPase activating protein 42)
- RBCK1 (RANBP2-type and C3HC4-type zinc finger containing 1)
- VIM (vimentin)
- DCBLD2 (discoidin, CUB and LCCL domain containing 2)
- NPEPPS (aminopeptidase puromycin sensitive)
- SPATS2L (spermatogenesis associated serine rich 2 like)
- BAIAP2L1 (BAR/IMD domain containing adaptor protein 2 like 1)
- MYOF (myoferlin)
- PPARG (peroxisome proliferator activated receptor gamma)
- ERO1A (endoplasmic reticulum oxidoreductase 1 alpha)
- PDE10A (phosphodiesterase 10A)
- AKAP12 (A-kinase anchoring protein 12)
- SNX9 (sorting nexin 9)
- FAM13A (family with sequence similarity 13 member A)
- TJP2 (tight junction protein 2)
- VEGFA (vascular endothelial growth factor A)
- LPP (LIM domain containing preferred translocation partner in lipoma)
- LPIN2 (lipin 2)
- CTBP2 (C-terminal binding protein 2)
- PITPNC1 (phosphatidylinositol transfer protein cytoplasmic 1)
- RNF213 (ring finger protein 213)
- SVIL (supervillin)
- TMEM65 (transmembrane protein 65)
- GAPDH (glyceraldehyde-3-phosphate dehydrogenase)
- RPS23 (ribosomal protein S23)
- SNTB1 (syntrophin beta 1)
- SLC7A11 (solute carrier family 7 member 11)
- NUPR1 (nuclear protein 1, transcriptional regulator)
- SPIRE1 (spire type actin nucleation factor 1)
- PPDPF (pancreatic progenitor cell differentiation and proliferation factor)
- ARHGAP29 (Rho GTPase activating protein 29)
- IGF2BP2 (insulin like growth factor 2 mRNA binding protein 2)
- HMGA1 (high mobility group AT-hook 1)
- RNF19A (ring finger protein 19A, RBR E3 ubiquitin protein ligase)
- NOL3 (nucleolar protein 3)
- ABCC3 (ATP binding cassette subfamily C member 3)
- CLIC5 (CLIC family member 5)
- PLAUR (plasminogen activator, urokinase receptor)
- HERC4 (HECT and RLD domain containing E3 ubiquitin protein ligase 4)
- PGCKA1 (PDCD10 and GCKIII kinases associated 1)
- B4GALNT3 (beta-1,4-N-acetyl-galactosaminyltransferase 3)
- PPARD (peroxisome proliferator activated receptor delta)
- DENND4C (DENN domain containing 4C)
- RPS14 (ribosomal protein S14)
- RAB6A (RAB6A, member RAS oncogene family)
- EIF1 (eukaryotic translation initiation factor 1)
- MICAL2 (microtubule associated monooxygenase, calponin and LIM domain containing 2)
- TRIO (trio Rho guanine nucleotide exchange factor)
- CAPN2 (calpain 2)
- DPP4 (dipeptidyl peptidase 4)
- PCDHB16 (protocadherin beta 16)
- SERPINE1 (serpin family E member 1)
- MACF1 (microtubule actin crosslinking factor 1)
- CPNE8 (copine 8)
- GRB10 (growth factor receptor bound protein 10)
- SREBF2 (sterol regulatory element binding transcription factor 2)
- SPRED2 (sprouty related EVH1 domain containing 2)
- RPL12 (ribosomal protein L12)
- SLTM (SAFB like transcription modulator)
- FZR1 (fizzy and cell division cycle 20 related 1)
- ATF4 (activating transcription factor 4)
- EGFR (epidermal growth factor receptor)
- UGT8 (UDP glycosyltransferase 8)
- ATP9A (ATPase phospholipid transporting 9A)
- MT2A (metallothionein 2A)
- LURAP1L (leucine rich adaptor protein 1 like)
- SH3RF1 (SH3 domain containing ring finger 1)
- YWHAZ (tyrosine 3-monooxygenase/tryptophan 5-monooxygenase activation protein zeta)
- MAL2 (mal, T cell differentiation protein 2)
- AFDN (afadin, adherens junction formation factor)
- CCNYL1 (cyclin Y like 1)
- ZFAND3 (zinc finger AN1-type containing 3)
- ARHGAP21 (Rho GTPase activating protein 21)
- AXIN2 (axin 2)

Decreased expression (100):
HSP90B1, SLC12A2, UBC, ADARB1, ACTN4, PTMA, RPS27A, SAMD12, CYP3A5, JUN, HSP90AB1, GMDS, CD55, AHNAK, PDIA4, KRT8, PDIA3, ITPKC, ATAD2, KRT20, HNRNPA2B1, ZBTB20, SLC45A4, CCSER1, LAMA4,
HSPA5, NAALADL2, RAD21, YPEL2, ELF3, MYH14, ENO1, NPM1, IMMP2L, OGA, VMP1, EHF, PABPC1, EEF2, POF1B, ANXA2, CANX, NECTIN2, SET, SERINC5, INTS6, TOP2A, SBF2, ZSWIM6, RPL4,
PELI1, EEF1A1, PTPRK, ST3GAL1, DNAJC5, RPS3, FOS, APLP2, TNFRSF10B, TRIB1, ARHGAP26, EPCAM, PTK2, RPL23, SPDYA, HSPD1, NF1, IFRD1, EIF3A, PRKDC, PRRC2C, DGKH, EIF4A2, GOLGB1, TOP1,
MKI67, TAF15, BPTF, LOC102724023, NUFIP2, EEF1G, ZNF207, HYOU1, CKAP5, ACTG1, MBNL1, PRELID2, FAT1, LRBA, SQSTM1, ARL6IP1, AGAP1, TAF1D, TFRC, HNRNPU, WASF2, NUP98, CTNND1, HMGB2, DIAPH3

Gene list: Neratinib (maleate)_HT-29
Neratinib (maleate) perturbation in HT-29 cell line (Tahoe Therapeutics)
